Rucaparib
Homo sapiens, Enrichr library Proteomics Drug Atlas 2023

Set type: proteins whose abundance changes after treatment with a compound
Resource: https://www.nature.com/articles/s41587-022-01539-0

Up-regulated or higher (146):
- ADAMTS7 (ADAM metallopeptidase with thrombospondin type 1 motif 7)
- ANLN (anillin, actin binding protein)
- ARHGEF19 (Rho guanine nucleotide exchange factor 19)
- ARNT2 (aryl hydrocarbon receptor nuclear translocator 2)
- ASIC1 (acid sensing ion channel subunit 1)
- ASPM (assembly factor for spindle microtubules)
- ATP5PF (ATP synthase peripheral stalk subunit F6)
- AURKA (aurora kinase A)
- AURKB (aurora kinase B)
- AXIN1 (axin 1)
- BIRC5 (baculoviral IAP repeat containing 5)
- BLZF1 (basic leucine zipper nuclear factor 1)
- CASC3 (CASC3 exon junction complex subunit)
- CCDC32 (coiled-coil domain containing 32)
- CCNA2 (cyclin A2)
- CCNB1 (cyclin B1)
- CCND3 (cyclin D3)
- CDC20 (cell division cycle 20)
- CDCA3 (cell division cycle associated 3)
- CDCA5 (cell division cycle associated 5)
- CDCA8 (cell division cycle associated 8)
- CEBPZOS (CEBPZ opposite strand)
- CENPF (centromere protein F)
- CEP104 (centrosomal protein 104)
- CEP72 (centrosomal protein 72)
- CHAC2 (ChaC glutathione specific gamma-glutamylcyclotransferase 2)
- CHST3 (carbohydrate sulfotransferase 3)
- CHSY3 (chondroitin sulfate synthase 3)
- CIC (capicua transcriptional repressor)
- CKAP2 (cytoskeleton associated protein 2)
- CKAP2L (cytoskeleton associated protein 2L)
- CLSTN3 (calsyntenin 3)
- COL13A1 (collagen type XIII alpha 1 chain)
- CUEDC2 (CUE domain containing 2)
- CWC15 (CWC15 spliceosome associated protein)
- DDB2 (damage specific DNA binding protein 2)
- DEAF1 (DEAF1 transcription factor)
- DLGAP5 (DLG associated protein 5)
- DNAH1 (dynein axonemal heavy chain 1)
- DNAJB5 (DnaJ heat shock protein family (Hsp40) member B5)
- DNAL1 (dynein axonemal light chain 1)
- ECT2 (epithelial cell transforming 2)
- EIF2B4 (eukaryotic translation initiation factor 2B subunit delta)
- ELF4 (E74 like ETS transcription factor 4)
- EPS8L2 (EPS8 signaling adaptor L2)
- ERCC6L2 (ERCC excision repair 6 like 2)
- FADD (Fas associated via death domain)
- FAM124A (family with sequence similarity 124 member A)
- FAS (Fas cell surface death receptor)
- FBXL6 (F-box and leucine rich repeat protein 6)
- FDXR (ferredoxin reductase)
- FSTL3 (follistatin like 3)
- GALT (galactose-1-phosphate uridylyltransferase)
- GKAP1 (G kinase anchoring protein 1)
- GLRX (glutaredoxin)
- GMNN (geminin DNA replication inhibitor)
- GTSE1 (G2 and S-phase expressed 1)
- HBA1 (hemoglobin subunit alpha 1)
- HIKESHI (heat shock protein nuclear import factor hikeshi)
- HMMR (hyaluronan mediated motility receptor)
- HNRNPU (heterogeneous nuclear ribonucleoprotein U)
- HOXB4 (homeobox B4)
- INCENP (inner centromere protein)
- ISYNA1 (inositol-3-phosphate synthase 1)
- JARID2 (jumonji and AT-rich interaction domain containing 2)
- JPT1 (Jupiter microtubule associated homolog 1)
- KIF18A (kinesin family member 18A)
- KIF20A (kinesin family member 20A)
- KIF23 (kinesin family member 23)
- KIFC1 (kinesin family member C1)
- LRR1 (leucine rich repeat protein 1)
- LRRC58 (leucine rich repeat containing 58)
- LTBP3 (latent transforming growth factor beta binding protein 3)
- M1AP (meiosis 1 associated protein)
- MAGEA12 (MAGE family member A12)
- MARCKS (myristoylated alanine rich protein kinase C substrate)
- MARCKSL1 (MARCKS like 1)
- MMACHC (metabolism of cobalamin associated C)
- MRC2 (mannose receptor C-type 2)
- MTG2 (mitochondrial ribosome associated GTPase 2)
- NAV2 (neuron navigator 2)
- NEIL3 (nei like DNA glycosylase 3)
- NEK2 (NIMA related kinase 2)
- NFE2L1 (NFE2 like bZIP transcription factor 1)
- NMRAL1 (NmrA like redox sensor 1)
- NPDC1 (neural proliferation, differentiation and control 1)
- NRBP2 (nuclear receptor binding protein 2)
- NUSAP1 (nucleolar and spindle associated protein 1)
- ODC1 (ornithine decarboxylase 1)
- OLFM2 (olfactomedin 2)
- PARPBP (PARP1 binding protein)
- PCLAF (PCNA clamp associated factor)
- PEX7 (peroxisomal biogenesis factor 7)
- PIF1 (PIF1 5'-to-3' DNA helicase)
- PIMREG (PICALM interacting mitotic regulator)
- PMS1 (PMS1 homolog 1, mismatch repair system component)
- PMS2 (PMS1 homolog 2, mismatch repair system component)
- PRC1 (protein regulator of cytokinesis 1)
- PROCR (protein C receptor)
- PRRC2B (proline rich coiled-coil 2B)
- PSRC1 (proline and serine rich coiled-coil 1)
- PUM1 (pumilio RNA binding family member 1)
- RABL2A (RAB, member of RAS oncogene family like 2A)
- RACGAP1 (Rac GTPase activating protein 1)
- RGPD5 (RANBP2 like and GRIP domain containing 5)
- RGPD8 (RANBP2 like and GRIP domain containing 8)
- RHBDF2 (rhomboid 5 homolog 2)
- RHOD (ras homolog family member D)
- RPE (ribulose-5-phosphate-3-epimerase)
- RRM2B (ribonucleotide reductase regulatory TP53 inducible subunit M2B)
- SASS6 (SAS-6 centriolar assembly protein)
- SBNO2 (strawberry notch homolog 2)
- SC5D (sterol-C5-desaturase)
- SGO1 (shugoshin 1)
- SGO2 (shugoshin 2)
- SGSH (N-sulfoglucosamine sulfohydrolase)
- SH3BP2 (SH3 domain binding protein 2)
- SH3YL1 (SH3 and SYLF domain containing 1)
- SKP2 (S-phase kinase associated protein 2)
- SLC35A4 (solute carrier family 35 member A4)
- SMTN (smoothelin)
- SSH2 (slingshot protein phosphatase 2)
- STMN3 (stathmin 3)
- TACC3 (transforming acidic coiled-coil containing protein 3)
- TAF11 (TATA-box binding protein associated factor 11)
- TERF1 (telomeric repeat binding factor 1)
- TIMM10B (translocase of inner mitochondrial membrane 10B)
- TIMM13 (translocase of inner mitochondrial membrane 13)
- TIMM21 (translocase of inner mitochondrial membrane 21)
- TIMM8A (translocase of inner mitochondrial membrane 8A)
- TMEM120A (transmembrane protein 120A)
- TMOD2 (tropomodulin 2)
- TMSB10 (thymosin beta 10)
- TNKS (tankyrase)
- TP73 (tumor protein p73)
- TPX2 (TPX2 microtubule nucleation factor)
- TRAF3IP2 (TRAF3 interacting protein 2)
- TSPAN3 (tetraspanin 3)
- UBE2C (ubiquitin conjugating enzyme E2 C)
- WDR81 (WD repeat domain 81)
- YAF2 (YY1 associated factor 2)
- YBX3 (Y-box binding protein 3)
- ZC4H2 (zinc finger C4H2-type containing)
- ZNF136 (zinc finger protein 136)
- ZNF428 (zinc finger protein 428)
- ZSCAN29 (zinc finger and SCAN domain containing 29)

Down-regulated or lower (144):
ABHD3, ACTN4, ADI1, AKR1C3, ALMS1, ANKRD18B, ARID5B, ARL15, ARMC5, ASNS, ATXN7L3B, AXL, AZGP1, BAHCC1, BAIAP2, BLOC1S1, CA13, CBLC, CCDC15, CCDC91, CCPG1, CD55, CEBPB, CKS1B, COA3,
CTNND2, CTSL, CYP24A1, CYP51A1, DCHS1, DES, DGKE, DHRS2, DPYD, DUSP5, ENO1, EPB41, FAAP24, FAM171A1, FBXL4, FBXO33, FZD1, GAPDH, GCH1, GCSH, GGT1, GJB3, GNB1, GNB2, GPN3,
HDAC5, HINFP, HMGB2, HSP90AB1, HSPB1, IFITM3, IFRD1, IGFBP6, IKBKG, INPP5J, KCNAB1, KCNAB2, KCNK1, KLHL5, KMT2B, KSR2, LIN7A, LIPA, MAT1A, MRPL28, MRPL30, MRPS18A, MSMO1, MT1E, MT1F,
MT2A, MTPAP, NOP10, NR1D2, OBSL1, PCK2, PCLO, POLR1D, PPP1R11, PPP1R2, PPP2R3A, PRKX, PRSS8, PSAT1, PSPH, PTBP1, PTPRD, PYGM, RAPGEF5, RCN1, RGN, RIOK3, RPL37A, SAXO6, SERINC1,
SERPINE1, SET, SLC11A2, SLC16A6, SLC25A52, SLC26A2, SLC2A3, SLC38A2, SLC6A17, SLC6A9, SLC7A1, SLC7A11, SLC7A2, SPC24, STC2, STMN2, SUCO, SUMO1, SUMO2, SZT2, TCP11L1, TIMP2, TMEM230, TMEM97, TMPPE,
TOX2, TPM4, TRIM29, TRIM68, TRIML2, TRMT2B, TTLL4, UBXN2B, UHRF1, UPP1, USP28, VMP1, WIPI1, ZCCHC8, ZFAND6, ZIC5, ZNF275, ZNF460, ZNF749
